Perturbed factor: ID1 (DataSet_03_133)
Organism: Homo sapiens
Source: KnockTF
Method: differential expression after knockdown or knockout of a transcription factor or cofactor; direction is not given

Most changed genes, in the source's order (500):
FGF13, COXFA4L3, NELL2, BST2, SCUBE2, AGR3, IFI6, BLNK, ASCL1, TFF3, AKR1C3, NFKBIZ, P2RY6, FOXI1, CPLX1, HMCN1, TUBB2A, KRT6A, CPE, GABBR2, RLN2, TRIM16, MMP9, HPDL, IFI27,
IFIT3, C6orf141, TAF1D, KLK11, SYBU, RAMP3, TGFB1I1, ADAM2, ID1, LRP8, IFI44, DSCR8, SCIN, HCP5, UGT2B15, COL3A1, ORC1, ANKRD36B, PSMB8, ATP6V1G2, IGF1R, H4C5, DNAJC17, NR1D2, METTL2B,
TGFBR2, ZC3H18, H1-2, MAP3K12, CAV1, PKIB, L1CAM, EGR2, APOD, TGFBI, MLLT11, RAB27B, GPR137B, YPEL3, FSCN1, FRAT1, GCLM, CDR2L, POLR1G, H4C8, GNE, POLQ, S100A2, FLNA, SERPINE1,
MAP7D1, PPRC1, PLEKHH1, ANKRA2, NAP1L2, ELAPOR2, LYPD6B, IFI44L, STARD5, CDKN2B, EMILIN3, CNOT12, TNFRSF21, CALCR, H2AC17, FHL1, GPR87, CACNA1F, MUCL1, GEMIN5, POM121C, MX2, OSR2, CLGN, SIL1,
PRKX, NCKAP5, SVBP, OR52D1, HAPLN1, MGC16275, KLHL13, SLC39A7, SYNGR3, CALM1, WNT2B, RPS6KA3, VGF, MAD2L2, FRMPD1, STRADB, SULF1, DNAJB6, VAV3, NDRG4, RBL2, SLC16A9, RAI14, ANXA3, HACE1,
FOXO4, IFIT1, GARIN1A, SLC2A6, FAAH2, ATP8B2, NEBL, EZR, PMEPA1, IGFBP6, CA2, CARM1, SH2D5, TRPM4, CXCR4, P2RX5, OR2A4, HMOX1, CYB5D2, CXCR2, CAB39L, AGR2, CHIC2, H2AC8, TRIM47,
FAM184B, BFSP2, ARHGEF6, FOS, TP53I3, UPP1, DHX58, COL17A1, LAMC1, PNMA6A, WDR82, MANEAL, C4orf46, CCNYL1, RRAGB, TRIB2, ZP4, GYS1, CCNP, FSTL3, ANP32E, PSENEN, WIPI1, SASH1, CTBS,
SERPINA3, SPAG4, CIMIP2A, UBE2L6, HINT3, NALF2, CMPK2, PRMT7, OAS2, HPS5, ABCC3, CASKIN2, CORO2A, SECTM1, LCA5L, EBF4, ATP12A, TMEM87B, LHX1, TXNIP, PALM3, GPC6, C10orf55, GPR65, USP18,
EPDR1, LPIN1, SLITRK6, IRS2, NECAB1, TRMT6, ELP2, TMEM150C, GDPD1, MMP13, TRIM21, SLC68A1, NFE2, GDAP1, MYO1E, SYT8, TINAGL1, G3BP2, TUBB6, H2AC6, ISL2, RAVER1, CDH12, BNIP3L, IFI35,
CDNF, BSG, IFITM1, ADCY8, PRPS2, NUCB2, ELOVL2, AMD1, TXNDC16, PUS7, RPP25, SLC4A3, MYBPC3, SPACDR, C9orf78, ABCD1, CSTB, PALLD, RRAS, DONSON, TLE2, LAG3, NFKB1, COLEC10, HMGN5,
ATXN2, NR1H3, ZXDB, PM20D2, HCG4, TREML1, SLC39A1, HHATL, TNFAIP8, LCE1B, CCNG2, CAD, PKIA, KCNE4, H1-1, RORC, THUMPD1, SNAI2, ATP6V0A4, VAMP5, PDE4B, TRAM1L1, DPEP1, EFCAB7, GHRH,
TMEM106C, AADAT, SLC16A2, IFT20, HLA-B, ZYX, PRSS16, BMPR1B, PRMT2IP, EIF5A, MAP3K1, HLA-J, DCP1B, SPINK2, TRIM23, MT3, SEMA3C, SLC19A4P, IRX4, ZNF662, MAP4K3, PUS1, ENC1, TFF1, DISP2,
MAST1, CCDC159, LINC02901, CCNJ, MATN3, ANGPT4, AZGP1, OR8D1, SH3BGRL, ITGA3, NAA35, KAAG1, CD27, SGCE, SLC25A43, PLEKHG1, ADGRE5, WDSUB1, CLCF1, SPAST, PCBP4, H3C2, SLC39A2, SOX3, TMEM97,
MNS1, LBR, HECTD3, KLK6, SNRNP40, CALML6, ZNF35, TEX10, FRMD3, CTF1, UCA1, CCDC86, OR10H3, PAFAH2, CYP46A1, PMP22, TNFRSF13C, FAIM, DPY19L1P1, MBOAT1, HAPLN4, DNM1, LRFN5, ACSL1, TRUB2,
CHRM4, BYSL, RRP36, H2BC4, GALNT6, TGFB1, SPRR1A, UGT1A1, HLA-A, NPEPPS, FERMT2, GNRH2, ERC2, IRF9, PLLP, CCDC106, PAK6, PIGW, RTN4RL1, GKN2, GHR, PGM2L1, CRTAP, RIT1, IPO11,
DEFB1, C12orf75, CPNE2, CAMK1D, MAP3K14, QSER1, B3GNT8, ZBTB12, RRS1, CSK, VPS37A, ARHGEF37, SH3GL1, FILIP1L, FOLR1, PRDX5, ENTPD1, LAD1, H2BC9, RSPH1, CDKAL1, DAG1, SLC16A6, SEMA5A, SLC35F2,
POTEM, DHX33, PAQR6, MYLIP, HNRNPL, ENOX1, BACE2, MTMR2, KIF26A, CNOT1, HS3ST3A1, TUBAL3, EMB, BIK, PPP3CA-DT, CAMK2N1, FUT1, ID2, SCGB1A1, CKS2, ST6GAL1, NPY, KLKB1, IRAK1BP1, SLC10A1,
CIMIP1, ELAPOR1, ISLR2, GGT1, H2AC14, PRR19, KLF6, NEUROG3, USP35, ISG15, TPK1, AQP3, USP51, RWDD3, C22orf23, OR2J3, MCM10, CALB2, DDX25, COL8A2, DAPK3, XIRP1, ZSWIM4, ACTN4, THRB,
SLC5A6, TEAD3, NMU, PLEKHA1, PRDM12, HLA-C, DHFR2, NES, TTC7B, GNA14, ZNF480, DDHD2, HOXC9, GPR4, CXCL14, CENPE, MYOM3, MOV10, DYNLL2, GIMAP2, PHF12, LINC02145, SON, MT4, SNORA65,
POP1, NTRK1, STARD7, BEND3, FNDC7, VASN, GPR143, SLC26A9, FXYD7, FGD1, ZNF619, DDX60, ADRA2C, LAMB1, CAPG, C22orf39, ARHGAP24, NLRP8, LGALS3BP, ATP2B4, MACC1, USP14, SOX2, SLC10A3, KCNE2
